Silenced gene: XRCC6
Species: Homo sapiens
Database: CM4AI KOLF21J CRISPRi Gene Perturbation Atlas, Harmonizome

Up-regulated genes (296):
ABCA9 ABCB10 ABCC3 ABLIM3 ACAN ACCSL ACER1 ACKR1 ACOT12 ACTB ADAMTS1 ADCYAP1R1 AGR2 AICDA AKR7A3 ALG10B AP5S1 APLN ARFRP1 ARHGAP45 ARIH2 ARL13A ARL14EP ASGR1 AWAT1
BARX1 BCAS1 BIN2 C11orf86 C17orf114 C1orf141 C1QL2 C3AR1 CALML6 CAMK1G CAPS CARMIL1 CASS4 CCDC102A CCDC13 CCDC78 CCNB1IP1 CD36 CD6 CD80 CD8B CDC42SE2 CDH19 CDKL1 CFAP206
CHERP CHRND CIAO2B CIMIP5 CLEC1A CLEC20A CLEC2L CLIP4 CNTF CNTN6 COG7 COLEC10 CPA4 CPHXL2 CPZ CSMD1 CST4 CTSF CXCR2 CXorf65 CYP2A6 CYSLTR1 DAPL1 DCAF8L2 DDX3X
DDX4 DEUP1 DGAT2L6 DLG2 DLK2 DLL4 DPP10 DPYSL4 DRC5 DSC1 DUSP29 EBI3 EIF1AX EIF5 EMP1 EMX1 EPHA10 ERVW-1 EVI2A EXOC6B FABP12 FAM228A FANK1 FARS2 FBP2
FBXO40 FBXO42 FNDC1 G3BP2 GABRR2 GALNTL5 GARIN1A GCGR GDA GGN GJA3 GLRA3 GOLGA8J GPR50 GPR87 GSTT2 GSTT2B GUCD1 H3C2 H4C13 HAPLN2 HBB HCFC1 HOPX HRH4
HUNK ICMT IDI2 IGFBP2 IL40 INO80E IRX4 ISX ITIH2 IZUMO4 KCNK3 KIAA0825 KMO KRABD1 KRT222 KRT86 LCN12 LMTK2 LOC102724877 LOC128125816 LRRC25 LRRC36 LRRC63 LRRC73 MAGEA4
MAJIN MAML3 MAPK11 MAPKAP1 MARCHF1 MB MBOAT4 MCOLN1 MED4 MEIS1 METTL14 MFN1 MISP MMP13 MMP3 MN1 MPIG6B MPPE1 MRLN MUC16 MUC17 MYH15 MYLK2 MYO7B MYOCOS
NAT16 NAT2 NCAM1 NCMAP NDUFAF3 NFE2 NLRP13 NMT1 NOTCH2NLB NOTUM NOX1 NPAS4 NTN4 OCM OR10H1 OR2D3 OTOF OTOP2 PACSIN3 PADI3 PAGE4 PBDC1 PCDHA7 PCDHGA11 PCDHGA3
PCDHGB2 PDGFB PECAM1 PIWIL3 PKIA PLA1A PLA2G2A PLD6 PLET1 PMIS2 PNLDC1 POTEF POU2AF3 PPP2CB PRKAB2 PRSS50 PTGDR PTGER4 PTP4A2 PTPRC PVALEF QRFP RASAL3 RASSF10 RBM46
RD3 RECQL4 REN RLBP1 RNF181 RPL37 RPP14 SDR39U1 SEMA3D SH2D4B SHISA3 SINHCAF SLC15A5 SLC22A8 SLC30A4 SLC35E1 SLC39A12 SMIM41 SMIM45 SNRNP27 SOX21 SPAAR SPDYE11 SPEGNB SPMIP9
SRRM5 SSTR1 SSX1 STT3A SULT2A1 SVOP SYCP3 SYT17 SYTL2 TAFA2 TAS2R31 TBXT TCEAL5 TCF21 TCF4 TEKT5 TEKTIP1 TGM2 THAP12 TMC2 TMEM182 TMEM229A TPTE2 TREH TRIOBP
TSPAN32 TTLL2 UBA7 UBQLNL UCP3 UPK3A VEGFA VPREB3 WDR87 XK XKR9 XPR1 ZEB2 ZFAND1 ZFP57 ZFR ZNF534 ZNF765 ZNF814 ZNF835 ZSCAN10
